Organism: Homo sapiens
Source: CM4AI KOLF21J CRISPRi Gene Perturbation Atlas, Harmonizome

Up-regulated genes (228):
AADAT, ABCA3, ACER1, ADAM29, ALOX15B, ALX1, AMTN, ANAPC10, ANKRD22, ANKRD28, APOB, ARL5C, ASIC3, ATP13A5, AXDND1, BBS9, BDKRB2, BTNL3, C1orf162, C2orf80, CACNA1S, CACUL1, CAMK2A, CATSPERT, CCDC13,
CCDC134, CCDC178, CCDC27, CCN1, CD59, CDK14, CERKL, CFAP157, CFAP276, CHRM3, CHTF8, CIAO3, CLEC3B, COL6A5, CORO6, COX8C, CPT1B, CRLF2, CXorf65, CYP27B1, DACH2, DCAF12L1, DNASE2B, DPPA3, EDC3,
EDN1, EMILIN2, ENTHD1, EPO, F2RL2, FAAH2, FAM107B, FAM135B, FAM177A1, FAM209A, FANK1, FBXO30, FCN3, FER1L6, FERMT3, FGF7, FOXD1, FUT6, GALM, GALR3, GBA3, GBX1, GDF9, GIT1, GJB4,
GJC2, GNGT2, GNRHR, GOLGA8H, GPR35, GPR37L1, GRIA2, HCRTR1, HEXA, HMGCLL1, HNF4A, HOOK1, HPCAL4, HTR5A, HTR6, IGF2BP3, IGSF23, IL2RA, ITGAM, ITGB2, KCNA1, KCNK7, KHDRBS2, KRTAP2-3, LDHC,
LGALS9, LHX5, LRRC38, LRRC56, LRRC57, LRTM2, LY6G5C, LY6L, MATCAP2, MIP, MRM2, MSANTD1, MYO16, MYZAP, NAA11, NAPSA, NIPAL4, NOX1, NPR3, NR1I3, NXN, OPRL1, OR10A2, OR2A25, OR2A42,
OR2A7, OR5A1, ORM2, OXCT2, P2RX2, PATL1, PCCB, PCDHB13, PCDHGA12, PCMTD2, PDCL3, PEBP4, PHACTR1, PIH1D2, PKHD1L1, PLCH2, PLK5, PON3, POTEJ, POU3F2, PRB4, PRSS55, PSTPIP1, PYHIN1, RAD21L1,
RAD9B, RARS2, RASGRF1, RBP4, REEP1, REN, RFC1, RILPL1, RIPPLY2, RLBP1, RNASE9, RNF17, ROPN1B, RSAD2, RSPH3, RWDD1, SBK3, SELPLG, SEM1, SEPTIN14, SERINC4, SFT2D1, SFTA2, SH2D1B, SLC16A11,
SLC22A6, SLC35G5, SLC51B, SLC6A13, SLC71A2, SLX1B, SMARCC2, SMIM35, SNRNP25, SP5, SPACDR, SPATA24, SPEF1, SPEGNB, SPINT3, SPMIP11, SRRM4, STARD6, STX11, SYNDIG1, TACR2, TCN1, TDP1, TEKTIP1, TGM3,
THTPA, TLL1, TLR2, TMEM132A, TMEM236, TMEM52B, TMEM86A, TMEM86B, TNFSF10, TNFSF4, TPTE, TRAPPC12, TRPV3, TSPAN1, TSPOAP1, TSR3, TTC13, TTC21B, TTC9B, UBXN2B, WNT8B, WNT9B, YIPF7, ZBTB38, ZCCHC2,
ZNF121, ZNF136, ZPBP

Silenced gene: SLIRP
